LJP006 MDAMB231 3H-PHA-793887-10
Homo sapiens, Enrichr library LINCS L1000 Chem Pert

Set type: genes differentially expressed after treatment with a drug or compound
Resource: https://clue.io/

Up-regulated or higher (38):
- COL6A1 (collagen type VI alpha 1 chain)
- MUC16 (mucin 16, cell surface associated)
- SCNN1A (sodium channel epithelial 1 subunit alpha)
- PECR (peroxisomal trans-2-enoyl-CoA reductase)
- ARL3 (ARF like GTPase 3)
- TRIM22 (tripartite motif containing 22)
- SYT1 (synaptotagmin 1)
- AKR1B10 (aldo-keto reductase family 1 member B10)
- CLDN10 (claudin 10)
- PKIA (cAMP-dependent protein kinase inhibitor alpha)
- CHMP4A (charged multivesicular body protein 4A)
- PON2 (paraoxonase 2)
- CDH2 (cadherin 2)
- CRELD2 (CRELD disulfide isomerase 2)
- IL15 (interleukin 15)
- NLGN4X (neuroligin 4 X-linked)
- SEL1L3 (SEL1L family member 3)
- STAT3 (signal transducer and activator of transcription 3)
- PSPH (phosphoserine phosphatase)
- CHEK2 (checkpoint kinase 2)
- TMEM47 (transmembrane protein 47)
- COL1A2 (collagen type I alpha 2 chain)
- SNAP25 (synaptosome associated protein 25)
- ASRGL1 (asparaginase and isoaspartyl peptidase 1)
- ALCAM (activated leukocyte cell adhesion molecule)
- HOXC6 (homeobox C6)
- HSD17B4 (hydroxysteroid 17-beta dehydrogenase 4)
- COL3A1 (collagen type III alpha 1 chain)
- CEBPA (CCAAT enhancer binding protein alpha)
- CFH (complement factor H)
- GRB14 (growth factor receptor bound protein 14)
- SLC1A1 (solute carrier family 1 member 1)
- PADI2 (peptidyl arginine deiminase 2)
- SERPINA5 (serpin family A member 5)
- IFITM1 (interferon induced transmembrane protein 1)
- IDE (insulin degrading enzyme)
- TNFSF10 (TNF superfamily member 10)
- RUBCNL (rubicon like autophagy enhancer)

Down-regulated or lower (106):
- HES1 (hes family bHLH transcription factor 1)
- WEE1 (WEE1 G2 checkpoint kinase)
- NXT1 (nuclear transport factor 2 like export factor 1)
- ARHGEF3 (Rho guanine nucleotide exchange factor 3)
- PTGER4 (prostaglandin E receptor 4)
- SMAD7 (SMAD family member 7)
- CDK5R1 (cyclin dependent kinase 5 regulatory subunit 1)
- NFKBIA (NFKB inhibitor alpha)
- TSC22D2 (TSC22 domain family member 2)
- S100A8 (S100 calcium binding protein A8)
- TIPARP (TCDD inducible poly(ADP-ribose) polymerase)
- ADRB2 (adrenoceptor beta 2)
- CNOT4 (CCR4-NOT transcription complex subunit 4)
- IER3 (immediate early response 3)
- RYBP (RING1 and YY1 binding protein)
- MAFB (MAF bZIP transcription factor B)
- RHOB (ras homolog family member B)
- JAG1 (jagged canonical Notch ligand 1)
- KLF4 (KLF transcription factor 4)
- MGP (matrix Gla protein)
- FZD7 (frizzled class receptor 7)
- SNAI2 (snail family transcriptional repressor 2)
- RGS2 (regulator of G protein signaling 2)
- CITED2 (Cbp/p300 interacting transactivator with ED-rich tail 2)
- MAP7 (microtubule associated protein 7)
- RPP38 (ribonuclease P/MRP subunit p38)
- CDC25A (cell division cycle 25A)
- NET1 (neuroepithelial cell transforming 1)
- SERPINB2 (serpin family B member 2)
- PLK2 (polo like kinase 2)
- CDK17 (cyclin dependent kinase 17)
- TMEM70 (transmembrane protein 70)
- RBM15 (RNA binding motif protein 15)
- SGK1 (serum/glucocorticoid regulated kinase 1)
- SRSF7 (serine and arginine rich splicing factor 7)
- ZFP36L2 (ZFP36 like 2 zinc finger CCCH-type)
- CDCA4 (cell division cycle associated 4)
- RAD51C (RAD51 paralog C)
- JUN (Jun proto-oncogene, AP-1 transcription factor subunit)
- NXN (nucleoredoxin)
- IGKV4-1 (immunoglobulin kappa variable 4-1)
- PPP1R3C (protein phosphatase 1 regulatory subunit 3C)
- RIN2 (Ras and Rab interactor 2)
- MYC (MYC proto-oncogene, bHLH transcription factor)
- ETS2 (ETS proto-oncogene 2, transcription factor)
- AURKA (aurora kinase A)
- HILPDA (hypoxia inducible lipid droplet associated)
- DUSP7 (dual specificity phosphatase 7)
- JMJD6 (jumonji domain containing 6, arginine demethylase and lysine hydroxylase)
- MCL1 (MCL1 apoptosis regulator, BCL2 family member)
- INSIG1 (insulin induced gene 1)
- LPIN1 (lipin 1)
- FOSL1 (FOS like 1, AP-1 transcription factor subunit)
- RNASE1 (ribonuclease A family member 1, pancreatic)
- CKS2 (CDC28 protein kinase regulatory subunit 2)
- PPM1D (protein phosphatase, Mg2+/Mn2+ dependent 1D)
- DUSP4 (dual specificity phosphatase 4)
- HBEGF (heparin binding EGF like growth factor)
- THBS1 (thrombospondin 1)
- ZFAND5 (zinc finger AN1-type containing 5)
- DUSP6 (dual specificity phosphatase 6)
- DDIT4 (DNA damage inducible transcript 4)
- GATA6 (GATA binding protein 6)
- APOLD1 (apolipoprotein L domain containing 1)
- NR4A2 (nuclear receptor subfamily 4 group A member 2)
- NFIL3 (nuclear factor, interleukin 3 regulated)
- KRT6B (keratin 6B)
- BMP4 (bone morphogenetic protein 4)
- MED17 (mediator complex subunit 17)
- SOX9 (SRY-box transcription factor 9)
- KDM3A (lysine demethylase 3A)
- H3-3B (H3.3 histone B)
- ARL4C (ARF like GTPase 4C)
- ENC1 (ectodermal-neural cortex 1)
- SLC38A2 (solute carrier family 38 member 2)
- GEM (GTP binding protein overexpressed in skeletal muscle)
- MAFF (MAF bZIP transcription factor F)
- NRIP1 (nuclear receptor interacting protein 1)
- EIF5 (eukaryotic translation initiation factor 5)
- CEBPB (CCAAT enhancer binding protein beta)
- GUCY1A1 (guanylate cyclase 1 soluble subunit alpha 1)
- IRS2 (insulin receptor substrate 2)
- TRDV3 (T cell receptor delta variable 3)
- TNFAIP3 (TNF alpha induced protein 3)
- SPRY2 (sprouty RTK signaling antagonist 2)
- CXCR4 (C-X-C motif chemokine receptor 4)
- IER2 (immediate early response 2)
- SMAD3 (SMAD family member 3)
- ADM (adrenomedullin)
- TENT5A (terminal nucleotidyltransferase 5A)
- IER5 (immediate early response 5)
- PELO (pelota mRNA surveillance and ribosome rescue factor)
- TARP (TCR gamma alternate reading frame protein)
- DNAJB1 (DnaJ heat shock protein family (Hsp40) member B1)
- TNPO1 (transportin 1)
- CCNG2 (cyclin G2)
- CHST2 (carbohydrate sulfotransferase 2)
- CD24 (CD24 molecule)
- MAF (MAF bZIP transcription factor)
- ADO (2-aminoethanethiol dioxygenase)
- F3 (coagulation factor III, tissue factor)
- RLF (RLF zinc finger)
- PHLDA1 (pleckstrin homology like domain family A member 1)
- VEGFA (vascular endothelial growth factor A)
- SERTAD2 (SERTA domain containing 2)
- GADD45A (growth arrest and DNA damage inducible alpha)
